Organism: Rattus norvegicus
Source: Enrichr library DrugMatrix
Set type: genes differentially expressed in rat or human cells and tissues after a compound
Resource: https://ntp.niehs.nih.gov/drugmatrix/

Up-regulated or higher (314):
Hprt1, Rraga, Abcc6, Pole4, Nsun2, Fcna, Abcb11, Degs1, Utp3, Uso1, Bri3, Itih3, Serpind1, Apoc1, Tram1, Rab29, Ostf1, Dnajc3, Mtarc2, Unc50, Cops9, Cdo1, Pcolce, Nedd8, Puf60,
Cdv3l1, Spp2, Klf9, Ube2z, Mbl1, Prodh2, Actl6a, Fth1, Mrpl28, Polr2g, Col18a1, Ube2b, F5, Eif5, Ntmt1, Nipsnap1, Urah, Csad, Hp, Slc10a1, Eif2s1, Sec22b, Kansl2, Sf3b2, Cp,
C18h18orf32, Pxmp4, Nsdhl, Ung, Akr1a1, Emc3, Psma6, Aif1, Hao2, Tmem256, Slc6a13, Cnot9, Ube2g2, Acaa1b, Smim14, Pkig, Pnp, RGD1564906, Acadm, Tmem205, HSD3B, Npc2, Apoe, Pigu, Nrbp2,
Pck1, Hexa, Mgst1, Dio1, Tprg1l, Sc5d, Clu, Haao, Smpd1, Ndufb11, Serp1, Pemt, Slc37a4, Snx24, Ap2m1, Serping1, Isyna1, Fads1, Ctss, Pfdn1, Psmd4, Usp38, Zfp189, Col4a1, Cpb2,
Tcp1, Enc1, Guk1, Cggbp1, Psme1, Shmt2, Itm2c, Itpa, Tat, Fabp7, A2m, Gsta2, Xylb, Psmb7, Bsg, Cd63, Txnip, Sdf2l1, F10, Pnpla2, Bcas2, Gc, Gnmt, Tst, Stmp1,
Usp2, Icam1, C1qa, Nit2, Abhd14b, Churc1, Trir, Larp7, Mrps5, Rps15, Rnd2, Scp2, Fam98a, C1qb, Ncln, Copb2, Sephs2, Hmgcr, Mtarc1, Fmo5, Sar1b, Psmd6, Glyatl2, Usp5, Abhd2,
Dpys, Phb2, Asgr2, Tmem50a, Lrp11, Fkbp1a, Slc2a2, Cisd3, Cyb5a, Rnls, Rps19, Slco2b1, Nherf1, Dsp, Macroh2a1, S100a9, Ndufb8, Trim28, Ccl6, Sds, Lyve1, Usp18, Rpl39, Mrpl17, Vdac2,
Spcs3, Naxe, Herpud1, Mfsd2a, Dcxr, Hacl1, Pfkfb1, Use1, Tsku, Kat2b, Cpt1a, Serpina11, Rpl23, Zfand6, Vps29, Ammecr1l, Mrfap1, Rpl12, Apcs, Cbfb, Rab11a, Iars1, Atp6ap2, Ciapin1, Sert1,
C4bpa, Stbd1, Atp6v1h, Orm1, Klc4, Cldn3, C1qc, Pccb, RGD1565889, Tmed10, Grpel1, Pkp2, Aspg, Prps1, Emc10, Lrp2, Zfp354a, Cd302, Serpina3c, Atp5mc2, Hpn, Clk4, Selenow, Ftcd, LOC679725,
Lamtor1, Dnajb9, Tmem176a, Wbp2, Serpina3n, Tmem223, Dnase1l3, Stat3, Acsl4, RGD1563521, Cox14, Usp3, Tmed9, Pcsk6, Pbld1, Tyrobp, Arhgap8, Depp1, Tmem97, Serpina10, Cyp7a1, Cert1, Dram2, Stt3b, Klkb1,
Cnpy3, Psmb3, Sparc, C9, Jtb, Hadh, Rarres2, Pttg1ip, Hsd17b2, Stat2, Tmed7, Rpl6, Nap1l4, Apoa5, Mat1a, Copz1, Cyp2c22, Wdr12, Apoa2, Msrb1, Ca3, Lrp1, C5l1, Msmo1, Nr0b2,
Slc22a7, Txn1, Cavin3, Iah1, Klf15, Coa5, Adipor2, Erp29, Polr1h, Marchf6, Mrps24, C5h1orf50, Adh1c, Egfr, Cox19, Babam2, Golga7, Rnps1, Pigr, Enpp2, Etf1, Tmem14c, Rheb, Cxcl1, Atp5mc3,
Rmnd5a, Nit1, Grhpr, Hspa8, Slc66a2, Fmo1, Rps6, Ndufa5, C13h1orf115, Lcn2, Osbpl9, Jade1, Fbxw11, Ugdh

Down-regulated or lower (286):
Rab5if, Prodh1, Tm4sf4, Cmbl, Adhfe1, Hadhb, Rnase4, Ndufv2, Nfe2l2, Acaa2, Btf3, Aadat, Nipsnap3a, Fabp1, Acly, Mrpl32, Uqcrc2, Pon2, Cltc, Pcbp1, As3mt, Tmbim6, Sult1e1, Cfi, Ciao2a,
Agt, Ehhadh, Snrpb, Lipc, Ndufa3, Ybx1, Pecr, Laptm4b, LOC685548, C3, Selenof, Hmgn1, Ephx1, Eci3, Atp5mf, Creg1, Sdhb, Ddc, Cycs, Fbxw5, Ldha, Rbis, Decr1, Ece1, G0s2,
Mgmt, Slc25a30, Avpr1a, Auh, Nlgn2, Wbp1l, Clpx, Trap1, Mdh2, Insig2, Pnrc1, Rpl29, Cth, Rpl32, Gdi2, Pgk1, Ugt2b15, Mrps23, Ttn, Ak2, Tfrc, Bkgd, Zfp36l1, Reep6, Eif3h,
Gchfr, Rbp1, Ldhal1, Akr1d1, Pxmp2, Otc, Slc25a3, Akr7a3, SULT1C1, RGD1309362, Vdac3, Glod5, Akr1c14, Cox5a, Tbca, Prph, C2, Plpbp, Osgin1, Pcca, Chpt1, Ybx3, Adi1, Paics, Nr1h3,
Clns1a, Slc38a3, Lcat, Nfib, Kmo, Csrp1, Asgr1, Mrpl30, Snrpel1, Tubb4b, Mrps28, Cyp4f6, Tacr1, Uqcrh, Rpsa, Aldh6a1, Fam120a, Inhbe, Tmem150a, Nme2, Acta2, Sdhd, Ankrd13c, Ndufb10, Timm10,
Suclg1, Stac3, Gstm1, Gsta3, Kank1, Popdc2, Sod1, Acads, Mrps35, Sult2a1, Cox7b, Fgb, Ubl3, G6pc1, Tspan31, Atp5f1a, Rps20, Hsd17b12, Gls2, Rps5, Acox1, Havcr1, Ppp2cb, Psmb4, Tgoln2, Dstn,
Pklr, Upb1, Eif4g2, Adsl, Hsd3b7, Ppa1, Sypl1, Kdelr2, Sult1a1, Rpl35a, Lamp2, Nedd4, Aldh3a2, Zc3h15-ps3, Ssr3, Rps8, Gabarap, Bach1, Ran, Srd5a1, Ndfip1, Pfdn5, Gamt, Tpt1, Pdia3,
Ndufs2, Rps3a, Sumo3, Gckr, Aox1, Vps51, Bckdhb, Enpp3, Cyp2c6, Etfb, Sigmar1, Hibadh, Dlg1, Mrpl15, Fmo3, Mrpl18, Park7, LOC120101643, Acadl, Manf, Mif, Selenoi, Chchd3, Ndufb5, Cyp51,
Fam162a, Lypla1, Isca2, Ltap1, Apoa1, Ndufb7, Pon1, Acadvl, Fasn, Sqor, Acat1, Fetub, Eif2s2, Rpl10, Vtn, Cdh1, Rbm8a, Hspa5, Tmem11, Ugp2, Slc22a18, Adora3, Cbs, Gclm, Rcl1,
Cxcl12, Snw1, Atp5mc1, Cyp1a2, Os9, Oaf, Lamtor2, Vegfa, Rnf130, Atp5f1c, Arhgef19, Rida, Eef1b2, Atp5po, Mgat4b, Secisbp2l, Rps17, Nrep, Pah, Azgp1, Stmn1, Mrpl27, Ethe1, Hsd17b10, Pts,
Rps11, LOC120102456, Cyp3a23-3a1, Tsc22d1, UGT1A6, Serpina3m, Fbp1, Fahd2a, Hsbp1, Nt5e, Pabir1, Cyp2e1, Hmga2, Map2k5, Gclc, Ang, Mrpl41, Pacc1, Cyp3a18, Glul, Fah, Vmp1, Hspe1, Acsl1, Prdx1,
Gbe1, Ubqln1, Pgrmc1, Ebpl, Esd, Cr1l, Mxd4, Sdf4, Dgat2, Ninj1

Gene list: Indomethacin-9.6 mg/kg in Water-Rat-Liver-1d
